# Dapagliflozin_NCI-H23

Organism: Homo sapiens
Source: Harmonizome dataset Tahoe Therapeutics Tahoe 100M Perturbation Atlas
Set type: drug perturbation
Association: gene-drug perturbation associations by differential expression of gene following drug perturbation
Measurement: gene expression by RNA-seq

Dapagliflozin perturbation in NCI-H23 cell line (Tahoe Therapeutics)

Increased expression (100):
AKAP12, GRAMD1B, RAD51B, IMMP2L, PDE4D, TXNRD1, ITPR2, ERRFI1, SYNE2, EXOC4, HSP90AB1, THSD4, EEF2, MACF1, PTK2, ERC1, AGAP1, TRIO, SLC2A3, ZCCHC7, DOCK5, ANO6, EIF4G3, EML4, ZFAND3,
KDM2A, NF1, MYH9, MCL1, YAP1, TANC2, FMNL2, ITGB1, MARCHF4, TBC1D5, IGF1R, SMURF2, RIMS2, ITGA2, PPP6R3, MTHFD1L, KPNA4, CDK17, AFF3, CSGALNACT1, ASAP1, TPM3, DENND5B, HIVEP2, YBX3,
ASH1L, FAF1, CLTC, ATP11A, PDE10A, EXT1, RRM2, RICTOR, PTPN12, SUPT3H, PRKDC, RERE, WNK1, TAS2R14, SMAD3, PLEC, LRPPRC, HERC4, BIRC6, BCAS3, TRIP12, PITPNC1, ZNF638, RABGAP1L, SIPA1L1,
WDPCP, ZSWIM6, KCNMA1, SPIDR, VMP1, ELL2, PTPRN2, MED13L, JMJD1C, PRKCE, DST, CRIM1, MMP12, WDR70, EXOC6B, ACTN1, XPO1, SHANK2, LPP, SSH2, SMCHD1, NFAT5, EGFR, PHLDB2, KCNQ5

Decreased expression (100):
GAPDH, TMSB10, VIM, PTMA, HSPA5, RPL35A, RPS8, RPL26, HSP90B1, RPL37, RPL37A, RPL23, RPS21, RPS27, RPLP1, RPL12, RPS19, TPT1, RPS12, RPLP2, RPS29, RPL34, RPL19, RPL36, FTL,
ACTG1, RPS3, RPL9, NAP1L1, HLA-B, PABPC1, TPI1, EIF1, S100A10, RPS15, RPL11, RPS24, RPL32, RPL5, RPL38, RPL31, ATP5F1E, RPLP0, NACA, RACK1, RPS6, RPL36A, RPS25, RPS27A, VDAC1,
RPL28, RPS17, RPL13A, LOC102724023, RPS20, MYL12B, RPS13, RPS10, RPL27, GNAS, RPL30, TFPI2, RPL8, POLR2A, ATP5F1B, S100A6, S100A11, RPS14, PSMA7, RPS16, RPL35, GSTP1, IFI6, WSB1, RPS23,
HMGA1, SEC61G, MYL12A, EIF5B, PABPN1, SEPTIN7, ATF4, RBM39, PPDPF, RPL27A, RPL10A, PFN1, RPL7A, RPL18, RPS2, RPS11, YBX1, TAF1D, LAMTOR5, DDX27, MT2A, RBM25, EIF2S2, NUCKS1, ROMO1
